Set: Dinaciclib_COLO 205
Species: Homo sapiens
Database: Harmonizome dataset Tahoe Therapeutics Tahoe 100M Perturbation Atlas
Description: Dinaciclib perturbation in COLO 205 cell line (Tahoe Therapeutics)
Set type: drug perturbation
Association: gene-drug perturbation associations by differential expression of gene following drug perturbation
Measurement: gene expression by RNA-seq

Increased expression (100):
HSP90AA1, FTH1, RPS6, VIM, PABPC1, YBX1, HSP90AB1, PTMA, HSPD1, TMSB4X, TEX14, RPLP1, POTEF, TMSB10, HNRNPA2B1, NUCKS1, RPS4X, RPS12, FTL, ZC3H3, RPL37A, IER3, RPL19, FN1, RPLP0,
EEF2, RPLP2, RPS8, RPS19, EGR1, KRT18, RPL11, RPL12, S100A6, HNRNPA1, RPL23, SET, RPL35A, AKAP12, HMGA1, TPM3, RPS3, ATP5F1B, RPL26, RPS21, GAPDH, RPL5, GNAS, FLNA, RPS27A,
MAP1B, NPM1, EIF5AL1, RPS17, PRKDC, RPS25, RPL3, EEF1G, RPL13A, ARL6IP1, COX4I1, HNRNPA3, DDX56, RPL36, RPL37, EIF4G2, RPL9, RPS13, RPS24, HDGF, RPL30, RPL34, RACK1, RPS20, CACNG2,
ECI1, RANBP1, HLA-A, RPL8, RPL10A, RPL36A, SPARC, VPS72, RPS2, CYB5D2, CCND1, DEK, CD55, RPL32, RBM3, S100A10, PFN1, DCBLD2, RPL7, ATP5F1E, RPL35, KRT8, RPS5, MSN, LDHB

Decreased expression (100):
- BTBD9 (BTB domain containing 9)
- PRKCA (protein kinase C alpha)
- EPSTI1 (epithelial stromal interaction 1)
- LRCH1 (leucine rich repeats and calponin homology domain containing 1)
- ELOF1 (elongation factor 1)
- PHF3 (PHD finger protein 3)
- DSCAM (DS cell adhesion molecule)
- N4BP2L2 (NEDD4 binding protein 2 like 2)
- DNAJC15 (DnaJ heat shock protein family (Hsp40) member C15)
- UBR2 (ubiquitin protein ligase E3 component n-recognin 2)
- ZMYND8 (zinc finger MYND-type containing 8)
- RNF213 (ring finger protein 213)
- FNDC3B (fibronectin type III domain containing 3B)
- ARHGAP26 (Rho GTPase activating protein 26)
- EXT1 (exostosin glycosyltransferase 1)
- LMO7 (LIM domain 7)
- GMDS (GDP-mannose 4,6-dehydratase)
- ZBTB20 (zinc finger and BTB domain containing 20)
- MBNL2 (muscleblind like splicing regulator 2)
- AHI1 (Abelson helper integration site 1)
- PAN3 (poly(A) specific ribonuclease subunit PAN3)
- MAP7 (microtubule associated protein 7)
- CYP3A5 (cytochrome P450 family 3 subfamily A member 5)
- HSPA5 (heat shock protein family A (Hsp70) member 5)
- RAD51B (RAD51 paralog B)
- CHST11 (carbohydrate sulfotransferase 11)
- TXNIP (thioredoxin interacting protein)
- RUNX1 (RUNX family transcription factor 1)
- INTS6 (integrator complex subunit 6)
- GOLGB1 (golgin B1)
- EGLN3 (egl-9 family hypoxia inducible factor 3)
- GCLC (glutamate-cysteine ligase catalytic subunit)
- PARP14 (poly(ADP-ribose) polymerase family member 14)
- DNAJC3 (DnaJ heat shock protein family (Hsp40) member C3)
- STAT1 (signal transducer and activator of transcription 1)
- IFNGR1 (interferon gamma receptor 1)
- SYNE2 (spectrin repeat containing nuclear envelope protein 2)
- SNTB1 (syntrophin beta 1)
- B2M (beta-2-microglobulin)
- HSP90B1 (heat shock protein 90 beta family member 1)
- ERBIN (erbb2 interacting protein)
- PARP4 (poly(ADP-ribose) polymerase family member 4)
- TSC22D1 (TSC22 domain family member 1)
- NF1 (neurofibromin 1)
- NCKAP5 (NCK associated protein 5)
- FNDC3A (fibronectin type III domain containing 3A)
- SAMD12 (sterile alpha motif domain containing 12)
- NDRG1 (N-myc downstream regulated 1)
- LPP (LIM domain containing preferred translocation partner in lipoma)
- MX1 (MX dynamin like GTPase 1)
- ZMYM2 (zinc finger MYM-type containing 2)
- TRIO (trio Rho guanine nucleotide exchange factor)
- ANKHD1 (ankyrin repeat and KH domain containing 1)
- ZNF292 (zinc finger protein 292)
- MEIS2 (Meis homeobox 2)
- LCN2 (lipocalin 2)
- STK24 (serine/threonine kinase 24)
- CTNND1 (catenin delta 1)
- SORBS1 (sorbin and SH3 domain containing 1)
- RALGAPA2 (Ral GTPase activating protein catalytic subunit alpha 2)
- ATP11A (ATPase phospholipid transporting 11A)
- C6orf132 (chromosome 6 open reading frame 132)
- PATJ (PATJ crumbs cell polarity complex component)
- LRBA (LPS responsive beige-like anchor protein)
- AGAP1 (ArfGAP with GTPase domain, ankyrin repeat and PH domain 1)
- MSI2 (musashi RNA binding protein 2)
- SMAD3 (SMAD family member 3)
- NFAT5 (nuclear factor of activated T cells 5)
- B4GALT5 (beta-1,4-galactosyltransferase 5)
- EFNB2 (ephrin B2)
- SP100 (SP100 nuclear body protein)
- SPTBN1 (spectrin beta, non-erythrocytic 1)
- TMC5 (transmembrane channel like 5)
- GFPT1 (glutamine--fructose-6-phosphate transaminase 1)
- ELF3 (E74 like ETS transcription factor 3)
- VMP1 (vacuole membrane protein 1)
- ATXN1 (ataxin 1)
- PTBP3 (polypyrimidine tract binding protein 3)
- TRERF1 (transcriptional regulating factor 1)
- SSH2 (slingshot protein phosphatase 2)
- HCN1 (hyperpolarization activated cyclic nucleotide gated potassium channel 1)
- FNIP1 (folliculin interacting protein 1)
- PLSCR1 (phospholipid scramblase 1)
- MGAT5 (alpha-1,6-mannosylglycoprotein 6-beta-N-acetylglucosaminyltransferase)
- MYO1E (myosin IE)
- PRELID2 (PRELI domain containing 2)
- AKAP13 (A-kinase anchoring protein 13)
- RBM39 (RNA binding motif protein 39)
- STS (steroid sulfatase)
- RABGAP1L (RAB GTPase activating protein 1 like)
- RRBP1 (ribosome binding protein 1)
- ANXA2 (annexin A2)
- PCCA (propionyl-CoA carboxylase subunit alpha)
- ERO1A (endoplasmic reticulum oxidoreductase 1 alpha)
- MED13 (mediator complex subunit 13)
- SBF2 (SET binding factor 2)
- AFF1 (ALF transcription elongation factor 1)
- IGF1R (insulin like growth factor 1 receptor)
- ARHGAP32 (Rho GTPase activating protein 32)
- ASH1L (ASH1 like histone lysine methyltransferase)
